Gene list: EIF5
Species: Homo sapiens
Database: Harmonizome dataset LINCS L1000 CMAP CRISPR Knockout Consensus Signatures
Description: eukaryotic translation initiation factor 5. Eukaryotic translation initiation factor-5 (EIF5) interacts with the 40S initiation complex to promote hydrolysis of bound GTP with concomitant joining of the 60S ribosomal subunit to the 40S initiation complex. The resulting functional 80S ribosomal initiation complex is then active in peptidyl transfer and chain elongations (summary by Si et al., 1996 [PubMed 8663286]).[supplied by OMIM, May 2010] (NCBI Entrez Gene Database, 1983)
Link: https://ncbi.nlm.nih.gov/gene/1983
Set type: gene perturbation
Association: gene-gene associations by differential expression of gene A following perturbation of gene B
Measurement: gene expression by L1000 assay

Increased expression (250):
OLFM4, RPS4Y1, MMP12, FAIM, NR2F2, SFRP1, CXCL12, FHL1, BMP4, PLN, XPO7, TLR4, ALDH1A1, NEBL, LGALS13, SPARC, ALDH1A2, SNCA, KRT13, LTA4H, RARRES1, PDE4B, MNDA, EIF1AY, SLC22A4,
DDR2, TFF1, TLE4, CSGALNACT1, FXYD6, SPRR3, FIS1, EIF5A, CIAO3, GREB1, ERAP2, CDH1, PGD, SMC2, PTPRD, KIF20A, LMNB1, SERPINA1, JPT2, SULT1B1, CEACAM5, COG7, PBX1, PRMT1, ISL1,
NELL2, CDH3, IMPDH2, ALCAM, PXDN, MAL, PRDX2, MMP1, PRKCA, DEFA5, SRSF1, FCN1, PNMA8A, EIF4B, BIRC5, MDFIC, DUT, LIG1, PCSK1, NUCKS1, GUCY1A1, KDM5D, MEIS2, DNTT, CD200,
DPYD, MYO5C, FOXF1, TCEAL2, WASHC4, ANXA3, RAD23B, ROBO1, COL21A1, STON1, KRT18, CADPS2, TMEFF1, SRC, EDN3, TBX3, NR3C2, DHTKD1, PLPBP, PLOD2, ADAMDEC1, AKT3, PRR15L, SFTPA2, DEFA6,
ERLIN2, MTMR11, RGS5, NCAPD3, MME, FGFR1, TACC1, PSIP1, PTCH1, ANXA1, DLST, GCA, SCNN1A, TIMM17B, ACP3, UNC13B, ASF1B, OIP5, SALL2, GBP1, PSMC3, ANKS1B, NDN, DCHS1, IFRD2,
FLI1, PRUNE2, CENPE, RPS6KA1, NUDT21, NKX2-1, PRMT2, TMEM35A, BCL11A, UQCRC2, GYPC, RNF167, SPINK4, AMPH, PDAP1, PDE8B, COQ2, PTPRN2, HLA-DQA1, NCAPD2, RANBP1, GNAS, LXN, TOX, GABRP,
ZNF204P, HMGB3, SOX11, SYK, PIGB, TRMT2B, TFDP1, SLC6A8, ADGRG6, COL4A6, HYOU1, CD53, C7, CCNA2, PTTG1, PLEKHA1, OGN, SLC35A5, SEPHS1, NTS, LEFTY1, ACP2, SYT1, NDUFA7, DHRS3,
GPRASP1, CETN2, DNAJC7, CLCA1, CRABP1, EFNA5, NR2F1, ARG2, ASCL1, S100A12, CEBPD, CDC45, DAXX, PITX1, MTHFD1, FAM13A, PRKCQ, GZMB, PDE4D, PTGIS, GZMK, SPOCK1, FBN2, KCNJ2, SET,
PHB2, CD302, CDCA4, SELL, ANP32A, LMO3, H1-10, PDIA6, HBB, FOXE1, LMOD1, CEACAM7, MTUS1, FYB1, FAR2, LITAF, LSM5, RBMX, MARCKS, ARMCX1, DENND2D, MAP3K5, TDP1, CSF3R, MAGI2,
EEF1A2, RTN1, PDIA3, DLD, ARHGAP6, OAZ1, GIMAP4, TADA2A, SULF1, KIF11, CANX, ICMT, HAUS4, MKI67, CX3CL1, SVIL, DLGAP5, ATP11B, CXCL6, DIXDC1, CLDN8, CRYBG1, ASPM, ACKR3, HDHD5

Decreased expression (248):
TM4SF1, NFATC3, FTH1, XIC, PEG10, CRYAB, SCGB2A2, SKIC2, BIK, SCGB1D2, SERPINE2, SSBP2, WASL, H2BC12, KRT14, H2AC6, TENT5A, CFB, GADD45A, CEBPA, CLEC3B, AKR1C2, AMDHD2, PERP, CP,
SLC20A1, H1-2, HMOX1, AKR1C1, AGT, CTSV, CLU, SOX9, IER5, NEAT1, SLC30A1, TPSAB1, CYB5R1, ELN, COMP, ASS1, OSBPL3, PIP, LMNA, SLC2A6, DUSP5, ABCG1, QPRT, SCGB2A1, RELB,
PLEC, NEU1, SGCE, CTSA, CHI3L1, ITPRID2, TUBA4A, CA12, IFI6, TDO2, PPP1R3C, EMP1, TGFB1, S100A2, ARHGEF3, RAMP1, AKR1C3, LIMS1, AZGP1, INHBB, DLGAP4, AHSG, NPC1, FOXD1, CCNG2,
PTGS2, CTSD, SQSTM1, SMYD3, SNAI2, PXDC1, G0S2, ACSL4, MIR22HG, EPHX1, POLR2D, SLC38A1, KLK5, SIKE1, SPTAN1, CHAC1, ANXA4, LYPD1, PTK2B, IGF2R, TGFBI, KRT17, KRAS, CPB1, DYNLL1,
DSP, GRK2, KRT16, RAB9A, NOTCH2NLA, PLK2, HTRA1, MYO10, SOWAHC, TUFT1, SERTAD2, ENPP1, H2BC5, LEF1, BCL3, ADGRG2, GSK3B, ZIC1, YTHDF1, GBA1LP, HSD17B2, ATP2B1, FGB, GALNT1, LBH,
HDAC9, CTH, DUSP10, TSC22D1, SCRG1, SPRY1, MYC, SDC4, UCP2, IRS1, NFKBIB, C11orf24, DUSP4, FST, PLAAT3, ARHGAP29, CHIC2, TSC22D4, ATP2B2, LRP4, PDGFA, SIK3, IPO13, HAUS3, GPRC5B,
DOCK9, AFP, CST6, C2, AHR, RBM47, PDXK, STC2, RNF19B, EMP3, C1GALT1, TTR, STK26, IGFBP1, RETREG2, SLC3A2, AKAP8L, THY1, ARL4D, TIMP3, IGF2BP3, CDKN1A, RGS16, ERBB3, KRT23,
PODXL, ITGB4, FSCN1, PDGFC, CHKA, WTAP, TRIB1, MRPS30, RUNX3, SERPINA5, FAM117A, ELF4, TYMP, SLC16A6, RIT1, ZMAT3, SST, RHOD, WT1, MT1X, S100A4, ACSL1, EZR, CLEC2B, SC5D,
KLF10, BRD4, GOLIM4, SLC1A1, CDR2L, POLR2A, NAMPT, PLIN2, TSPO, ADSL, LGALS8, POLDIP2, MAD1L1, PTP4A3, CENPT, AGFG1, RNPS1, SWAP70, PRRC2C, TRIM8, APOD, REEP1, LIF, MXD4, HGS,
IGFBP4, IRF7, LORICRIN, HSPA1A, RNF103, TXLNA, KDM2A, MET, ECM1, PECR, AAMDC, GAK, TIPARP, TAX1BP3, DCLK1, RNF115, ACTN4, RFTN1, DCT, IL1R1, BCAT2, DEPTOR, KDM5A
